AA-83-TW85_0.1uM
Homo sapiens, Harmonizome dataset NIBR DRUG-seq U2OS MoA Box Gene Expression Profiles

Dose=0.1uM, 1,2-Dihydro-3H-naphtho(2,1-b)pyran-3-one, Histone Deacetylase SIRT2 Inhibitors targeting SIRT2 (Novartis, 5269)

Link: https://pubchem.ncbi.nlm.nih.gov/compound/5269
Set type: drug perturbation
Association: gene-drug perturbation associations by differential expression of gene following drug perturbation
Measurement: gene expression by RNA-seq

Increased expression (29):
- RPLP1 (ribosomal protein lateral stalk subunit P1)
- RBP5 (retinol binding protein 5)
- PGPEP1L (pyroglutamyl-peptidase I like)
- ERICH2 (glutamate rich 2)
- NDUFS8 (NADH:ubiquinone oxidoreductase core subunit S8)
- APRT (adenine phosphoribosyltransferase)
- RPS7 (ribosomal protein S7)
- RETREG2 (reticulophagy regulator family member 2)
- IFI27L2 (interferon alpha inducible protein 27 like 2)
- RPS16 (ribosomal protein S16)
- MYL6B (myosin light chain 6B)
- RNASEK (ribonuclease K)
- RPLP0 (ribosomal protein lateral stalk subunit P0)
- PPM1F (protein phosphatase, Mg2+/Mn2+ dependent 1F)
- RPL11 (ribosomal protein L11)
- PPDPF (pancreatic progenitor cell differentiation and proliferation factor)
- MRPL37 (mitochondrial ribosomal protein L37)
- RPL35 (ribosomal protein L35)
- RPL18 (ribosomal protein L18)
- INPP5A (inositol polyphosphate-5-phosphatase A)
- RPS3 (ribosomal protein S3)
- MRPS7 (mitochondrial ribosomal protein S7)
- RPS25 (ribosomal protein S25)
- NDUFA11 (NADH:ubiquinone oxidoreductase subunit A11)
- RTRAF (RNA transcription, translation and transport factor)
- BLVRB (biliverdin reductase B)
- COX4I1 (cytochrome c oxidase subunit 4I1)
- CRYAB (crystallin alpha B)
- RPL13A (ribosomal protein L13a)

Decreased expression (4):
- SLC20A2 (solute carrier family 20 member 2)
- EIF4G1 (eukaryotic translation initiation factor 4 gamma 1)
- DHRS2 (dehydrogenase/reductase 2)
- WBP2 (WW domain binding protein 2)
